Organism: Homo sapiens
Source: Enrichr library TF-LOF Expression from GEO (part 2 of 3)
Set type: genes differentially expressed after knockdown, knockout, mutation or overexpression of the named gene
Resource: http://www.ncbi.nlm.nih.gov/geo/

Up-regulated or higher, continued:
CYP1B1, CYP2D6, CYP2J2, CYP3A5, CYP4F29P, CYP4X1, CYRIB, CYS1, CYSTM1, CYTH2, CYTL1, CYYR1, D17262, D59900, D81004, DAAM1, DAD1, DAG1, DAGLB, DANCR, DAPK1, DAPK3, DAPP1, DARS2, DAXX,
DAZ4, DAZAP1, DAZAP2, DBI, DBN1, DBP, DBT, DCAF10, DCAF11, DCAF13, DCAF15, DCAF16, DCAF4, DCAF6, DCAF7, DCAF8, DCAKD, DCBLD1, DCBLD2, DCHS1, DCK, DCLK1, DCP1B, DCP2, DCPH1,
DCSTAMP, DCTN1, DCTN3, DCTN4, DCTN5, DCUN1D1, DDA1, DDC, DDI2, DDIAS, DDOST, DDR2, DDT, DDX11, DDX17, DDX19A, DDX21, DDX23, DDX25, DDX27, DDX31, DDX3X, DDX42, DDX50, DDX52,
DDX55, DDX6, DDX60, DEAF1, DECR1, DEDD, DEGS1, DEK, DELE1, DENND10, DENND1B, DENND2B, DENND2D, DENND4C, DENND5B, DENND6A, DEPDC1, DEPTOR, DERA, DERL1, DERL2, DESI1, DFFA, DGAT2, DGCR11,
DGCR8, DGKA, DGKG, DGKZ, DGUOK, DHCR24, DHCR7, DHFR, DHPS, DHRS1, DHRS4L2, DHRSX, DHX16, DHX29, DHX33, DHX34, DHX35, DHX40, DHX9, DIABLO, DIAPH1, DICER1, DIDO1, DIO2, DIP2B,
DIPK1A, DIPK1B, DIPK2A, DIRAS2, DIRAS3, DIRC3, DIS3, DIS3L, DIS3L2, DISC1, DISP1, DKC1, DKK3, DLAT, DLD, DLEU2, DLG1, DLG5, DLGAP1, DLGAP4, DLGAP5, DLK1, DLK2, DLST, DLX1,
DMAC1, DMAC2, DMD, DMPK, DMRT1, DMRT2, DMRTC1B, DMWD, DMXL1, DNAAF10, DNAAF2, DNAH1, DNAH14, DNAI4, DNAJA1, DNAJA2, DNAJB1, DNAJB11, DNAJB14, DNAJB9, DNAJC1, DNAJC10, DNAJC13, DNAJC14, DNAJC15,
DNAJC17, DNAJC2, DNAJC24, DNAJC27, DNAJC3, DNAJC30, DNAJC7, DNAJC8, DNAL1, DNALI1, DND1, DNHD1, DNM1, DNM1L, DNMBP, DNMT3A, DNMT3B, DNPEP, DNPH1, DNTTIP1, DOCK1, DOCK10, DOCK4, DOCK6, DOCK8,
DOK1, DOK3, DOK4, DOK5, DOLK, DOLPP1, DONSON, DOP1A, DOT1L, DPAGT1, DPH3, DPM3, DPP3, DPP6, DPP7, DPP9, DPPA2, DPPA4, DPT, DPY19L1, DPY30, DPYD, DPYSL3, DQX1, DR1,
DRAM1, DRAM2, DRAP1, DROSHA, DSC2, DSE, DSG2, DSP, DST, DTD2, DTL, DTNBP1, DTX2, DTX3, DTX3L, DTX4, DTYMK, DUS1L, DUSP10, DUSP12, DUSP14, DUSP2, DUSP22, DUSP28, DUSP6,
DUSP7, DUSP8, DUXAP10, DUXAP9, DVL2, DYNC1H1, DYNC1I2, DYNC1LI1, DYNC1LI2, DYNC2LI1, DYNLL1, DYNLRB1, DYNLRB2, DYNLT2B, DYNLT3, DYRK1A, DYRK2, DZIP1, DZIP3, E2F7, EAPP, EBF1, EBF2, EBI3, EBLN2,
EBP, EBPL, ECE1, ECE2, ECH1, ECHDC1, ECHDC3, ECI2, ECM1, ECPAS, ECSIT, EDEM1, EDF1, EDIL3, EDN1, EDN3, EDNRA, EDNRB, EED, EEF1A2, EEF1B2, EEF1D, EEF2K, EEFSEC, EFCAB11,
EFCAB14, EFCAB7, EFEMP2, EFHC2, EFHD1, EFL1, EFNA4, EFNA5, EFNB2, EFNB3, EGFL6, EGFL7, EGFL8, EGFLAM, EGR1, EGR2, EHD1, EHD4, EHHADH, EHMT2, EID1, EID2, EID2B, EIF1, EIF1AX,
EIF2A, EIF2AK1, EIF2AK2, EIF2AK3, EIF2AK4, EIF2B2, EIF2B4, EIF2S1, EIF2S3, EIF3A, EIF3B, EIF3CL, EIF3E, EIF3F, EIF3K, EIF4A1, EIF4A2, EIF4A3, EIF4B, EIF4E2, EIF4E3, EIF4EBP1, EIF4G1, EIF4G2, EIF5,
EIF5A2, EIF5B, ELAPOR2, ELAVL1, ELAVL2, ELF1, ELK4, ELL, ELL2, ELMO2, ELMOD1, ELN, ELOB, ELOF1, ELOVL1, ELOVL5, ELOVL6, ELP3, ELP4, ELP5, ELP6, EMB, EMC1, EMC10, EMC2,
EMC7, EME1, EML1, EML4, EMP1, EMP2, EMP3, ENC1, ENDOD1, ENDOG, ENDOV, ENG, ENO1, ENOX2, ENPP1, ENPP4, ENPP5, ENSA, ENTPD4, ENTPD5, ENTPD6, ENTREP2, ENTREP3, ENY2, EOLA1,
EOLA2, EOLA2-DT, EOMES, EP400P1, EPAS1, EPB41, EPB41L3, EPB41L4A, EPB41L4A-AS1, EPB41L4B, EPB41L5, EPDR1, EPG5, EPHA2, EPHA3, EPHA4, EPHB2, EPHB3, EPHB4, EPHX2, EPHX4, EPM2AIP1, EPPK1, EPRS1, EPS15,
EPS15L1, EPS8, EPSTI1, ERAP1, ERAP2, ERBB3, ERC1, ERC2, ERCC1, ERCC3, ERCC4, ERCC6L, ERCC6L2-AS1, ERG, ERG28, ERGIC1, ERGIC2, ERI2, ERICH1, ERLEC1, ERLIN1, ERLIN2, ERMARD, ERMP1, ERO1A,
ERP29, ERP44, ESCO1, ESCO2, ESD, ESF1, ESPL1, ESRP1, ESS2, ESYT1, ESYT2, ETFA, ETFRF1, ETNK1, ETV1, ETV3, ETV4, ETV5, ETV6, EVA1A, EVI5, EVL, EVX1, EWSR1, EXO1,
EXOC1, EXOC2, EXOC4, EXOC5, EXOC6, EXOC6B, EXOC7, EXOSC2, EXOSC3, EXOSC4, EXOSC6, EXOSC7, EXPH5, EXT2, EXTL2, EXTL3, EYA1, EYA3, EYA4, EZHIP, EZR, F11R, F2R, F2RL1, F2RL2,
F3, F8, F8A3, FAABTP, FABP7, FADS1, FADS2, FADS3, FAHD1, FAHD2A, FAIM, FAM106A, FAM110C, FAM114A2, FAM117A, FAM120A, FAM120AOS, FAM120B, FAM120C, FAM131A, FAM133A, FAM133DP, FAM135A, FAM13A, FAM162A,
FAM162B, FAM168A, FAM169A, FAM171A1, FAM171B, FAM174A, FAM174B, FAM177A1, FAM193B, FAM199X, FAM204A, FAM20B, FAM20C, FAM216A, FAM217B, FAM219A, FAM21D, FAM222B, FAM229B, FAM3B, FAM43A, FAM53C, FAM76A, FAM81A, FAM85A,
FAM8A1, FAM95A, FANCA, FANCF, FANCG, FANCI, FAP, FARS2, FARSB, FAS, FASN, FAT1, FAT4, FAXC, FAXDC2, FBH1, FBLN1, FBN1, FBN2, FBRSL1, FBXL16, FBXL17, FBXL19-AS1, FBXL6, FBXO11,
FBXO2, FBXO21, FBXO22, FBXO28, FBXO3, FBXO32, FBXO36, FBXO38, FBXO4, FBXO41, FBXO45, FBXO5, FBXO6, FBXO8, FBXO9, FBXW11, FBXW2, FBXW5, FBXW7, FCF1, FCGRT, FDFT1, FDPS, FDX1, FDXACB1,
FDXR, FECH, FEM1B, FEN1, FER, FEZ1, FEZ2, FEZF2, FGD5, FGD5-AS1, FGF12, FGF13, FGF14, FGF20, FGF21, FGFR1, FGFR1OP2, FGFR2, FH, FHAD1, FHL1, FHL2, FICD, FIG4, FILIP1L,
FIP1L1, FIRRM, FITM2, FJX1, FKBP10, FKBP11, FKBP14, FKBP15, FKBP1B, FKBP3, FKBP4, FKBP5, FKBP7, FKBP8, FKRP, FLAD1, FLI1, FLJ23867, FLJ37786, FLJ38717, FLJ45482, FLNB, FLNC, FLOT2, FLRT3,
FLT1, FLVCR1-DT, FMC1, FMN1, FMNL1, FMNL2, FMNL3, FMR1, FN1, FNBP1L, FNBP4, FNDC10, FNDC3A, FNDC3B, FNIP1, FNTA, FNTB, FOS, FOSL1, FOSL2, FOXA1, FOXC2, FOXD1, FOXK2, FOXM1,
FOXN3, FOXN4, FOXO3B, FOXO6, FOXP1, FOXP2, FOXP4, FOXRED2, FPR1, FRA10AC1, FRAS1, FREM2, FRG1, FRMD4A, FRMD4B, FRMD5, FRMD6, FRMD6-AS1, FRMD8, FRZB, FSAF1, FSCN3, FSTL1, FTCD, FTH1P5,
FTL, FTO, FTSJ1, FUBP1, FUBP3, FUCA1, FUNDC1, FURIN, FUS, FUT8, FXR1, FXYD5, FXYD6, FYCO1, FYN, FYTTD1, FZD10, FZD3, FZD6, FZD7, FZD8, G3BP1, G3BP2, G6PC3, GAA,
GAB1, GAB2, GABARAP, GABARAPL1, GABARAPL2, GABARAPL3, GABBR1, GABPA, GABPB1-IT1, GABRB3, GABRE, GAD1, GADD45A, GADD45B, GAL, GALC, GALK2, GALNT1, GALNT10, GALNT14, GALNT2, GALNT7, GANAB, GANC, GAPDH,
GAPDHP62, GAPVD1, GAREM1, GARRE1, GARS1, GART, GAS1, GAS2, GAS2L3, GAS5, GAS6, GAS7, GATA3, GATA4, GATA6, GATC, GATD3, GBA1LP, GBE1, GBF1, GBP1, GBP2, GBP5, GCA, GCC2,
GCFC2, GCH1, GCHFR, GCLC, GCN1, GCNT1, GCNT2, GCNT7, GCOM1, GCSHP5, GDAP2, GDF11, GDF15, GDF5, GDI2, GDPD1, GEMIN2, GEMIN4, GEMIN7, GEMIN8, GFM1, GFM2, GFPT1, GFPT2, GGA1,
GGA2, GGCX, GGNBP2, GGPS1, GGT1, GGT2P, GGTLC1, GHITM, GIGYF2, GIMAP2, GIMAP5, GIN1, GINM1, GJA1, GJA4, GJB2, GJC1, GK3, GKAP1, GLA, GLE1, GLG1, GLI2, GLIPR1, GLIPR2,
GLIS1, GLIS3, GLRX, GLRX2, GLRX3, GLS, GLS2, GLT1D1, GLT8D2, GLUD1, GLUD2, GLUL, GLYCTK, GLYR1, GM2A, GMCL1, GMDS, GMEB1, GMFB, GMPR2, GNA11, GNA12, GNA13, GNAI1, GNAI3,
GNAL, GNAQ, GNAS, GNB1, GNB3, GNG10, GNG11, GNG12, GNG2, GNG7, GNL1, GNL2, GNL3, GNPDA1, GNPNAT1, GNPTAB, GNS, GOLGA1, GOLGA3, GOLGA5, GOLGA7, GOLGA8B, GOLGA8H, GOLIM4, GOLM1,
GOLT1A, GOLT1B, GON7, GORASP2, GOSR2, GPAA1, GPAT3, GPAT4, GPATCH1, GPATCH2, GPATCH2L, GPBP1, GPC2, GPC4, GPCPD1, GPD1L, GPHRA, GPHRB, GPIHBP1, GPKOW, GPLD1, GPM6A, GPM6B, GPN2, GPNMB,
GPR107, GPR108, GPR135, GPR137B, GPR137C, GPR160, GPR161, GPR162, GPR39, GPR63, GPR68, GPR88, GPRASP2, GPRASP3, GPRC5C, GPS2, GPSM3, GPX3, GPX4, GPX8, GRAMD1A, GRAMD1C, GRAMD2A, GRB10, GRB14,
GREM1, GRHPR, GRIN2C, GRINA, GRM7, GRM8, GRN, GRPEL2, GRSF1, GRTP1, GSK3B, GSKIP, GSN, GSPT1, GSPT2, GSR, GSS, GSTA4, GSTCD, GSTK1, GSTM1, GSTM2, GSTM4, GSTO1, GSTT1,
GSTZ1, GTF2A2, GTF2B, GTF2E1, GTF2H2, GTF2H2B, GTF2H5, GTF2I, GTF2IRD2, GTF3A, GTF3C2, GTF3C3, GTPBP2, GUCY1A1, GUCY1B1, GUF1, GULP1, GUSBP1, GXYLT1, GXYLT2, GYG1, GZF1, GZMM, H1-0, H1-2,
H15073, H15165, H19488, H23551, H2AC11, H2AC19, H2AC25, H2AC6, H2AJ, H2AX, H2BC17, H2BC21, H2BC4, H2BC6, H3-3B, H3C10, H3C4, H3C6, H3P6, H4C5, H4C8, H86858, H88339, H95280, H98113,
HACD1, HACD2, HACD3, HACL2, HADH, HADHA, HADHB, HAGLR, HAPLN1, HAPSTR1, HARS2, HAS2, HAT1, HAUS2, HAUS4, HAUS8, HAVCR1P1, HAX1, HBA2, HBEGF, HBP1, HBS1L, HCCS, HCFC1R1, HCFC2,
HDAC6, HDAC9, HDGF, HDGFL2, HDHD2, HEATR3, HEATR5A, HEBP2, HECA, HECTD1, HECW2, HEG1, HELLS, HEMK2, HERC4, HERC5, HERC6, HERPUD1, HEY1, HFE, HGS, HHIP, HIBADH, HIBCH, HIC2,
HIGD1A, HIGD2A, HIKESHI, HINT2, HIP1, HIP1R, HIPK1, HIPK2, HIPK3, HIRA, HIVEP1, HIVEP3, HJURP, HKDC1, HLA-A, HLA-B, HLA-C, HLA-DOA, HLA-DOB, HLA-DQA1, HLA-DQA2, HLA-DQB1, HLA-E, HLA-F, HLA-G,
HLA-J, HLTF, HMG20A, HMGA1, HMGA2, HMGB1, HMGB3, HMGCLL1, HMGCR, HMGCS1, HMGN1, HMGN2P46, HMGN3, HMGN4, HMGN5, HMGXB3, HMOX1, HNMT, HNRNPA0, HNRNPA1, HNRNPA2B1, HNRNPA3, HNRNPC, HNRNPD, HNRNPDL,
HNRNPF, HNRNPH1, HNRNPH2, HNRNPL, HNRNPLL, HNRNPM, HNRNPU, HOMER3, HOOK1, HOOK3, HOXA-AS2, HOXA13, HOXA3, HOXA6, HOXA7, HOXB7, HOXC13, HOXD10, HP1BP3, HPCAL4, HPF1, HPRT1, HPS1, HPS3, HRES1,
HRH1, HS1BP3, HS2ST1, HS3ST3A1, HS6ST1, HS6ST2, HS6ST3, HSBP1, HSCB, HSDL2, HSF2, HSP90AA1, HSP90AB1, HSP90B1, HSPA13, HSPA14, HSPA1A, HSPA1B, HSPA4, HSPA5, HSPA8, HSPB8, HSPBAP1, HTATIP2, HTATSF1,
HTR1F, HTR7, HUWE1, HYAL2, HYCC1, HYKK, HYLS1, HYOU1, IAH1, IARS1, IARS2, IBTK, ICA1, ICAM1, ICE2, ICMT, ID1, ID2, ID3, ID4, IDE, IDH1, IDH3A, IDH3B, IDH3G,
IDNK, IDS, IER2, IER5, IFI16, IFI27, IFI27L2, IFI35, IFI44, IFI6, IFIH1, IFIT1, IFIT2, IFIT3, IFIT5, IFITM1, IFITM2, IFITM3, IFNAR1, IFRD1, IFRD2, IFT22, IFT38, IFT43, IFT46,
IFT54, IFT56, IFT57, IFT70A, IFT70B, IFT74, IFT80, IFT81, IFT88, IGBP1, IGDCC4, IGF1, IGF1R, IGF2-AS, IGF2BP1, IGF2BP3, IGF2R, IGFBP2, IGFBP5, IGFBP6, IGFBP7, IGFBPL1, IGFN1, IGLV1-40, IGSF11,
IGSF3, IK, IKBIP, IKBKB, IKZF1, IKZF4, IL10RB, IL11, IL11RA, IL13RA1, IL13RA2, IL16, IL17D, IL17RA, IL17RB, IL17RD, IL1A, IL1R1, IL1RAP, IL20RA, IL20RB, IL21R, IL21R-AS1, IL27RA, IL31RA,
IL4I1, IL4R, IL5, IL6ST, IL7R, ILF2, ILF3, ILRUN, IMMP1L, IMMP2L, IMMT, IMPACT, INAVA, INF2, ING3, ING4, INHBA, INHBE, INIP, INO80B, INPP1, INPP4A, INPP4B, INTS10, INTS13,
INTS15, INTS4, INTS9, IP6K2, IPO4, IPO5, IPO7, IPO8, IQCB1, IQCK, IQGAP1, IQGAP2, IQGAP3, IRAK1, IRAK1BP1, IRAK2, IRAK4, IREB2, IRF1, IRF2BP2, IRF2BPL, IRF7, IRF9, IRS1, IRS2,
IRX1, IRX2, IRX4, ISCA2, ISCU, ISG15, ISG20, ISG20L2, ISL1, ISOC1, IST1, ISY1, ISYNA1, ITCH, ITFG1, ITGA1, ITGA2, ITGA3, ITGA4, ITGA5, ITGA6, ITGA7, ITGA9, ITGAV, ITGAX,
ITGB1, ITGB3, ITGB4, ITGB5, ITGB6, ITGB8, ITM2C, ITPK1, ITPK1-AS1, ITPKB, ITPR3, ITPRID2, ITPRIP, ITPRIPL2, ITSN1, IVD, JADE1, JADE2, JADE3, JAG1, JAG2, JAGN1, JAK2, JAKMIP2, JAM2,
JAM3, JARID2, JAZF1, JCAD, JDP2, JHY, JKAMP, JMY, JPH4, JPT1, JRK, JTB, JUN, JUNB, JUP, KANK4, KANSL3, KARS1, KAT14, KAT8, KBTBD11, KBTBD12, KBTBD3, KBTBD4, KBTBD7,
KBTBD8, KCNA1, KCNA2, KCNC4, KCNE4, KCNG1, KCNH5, KCNIP4, KCNJ12, KCNJ15, KCNJ16, KCNJ2, KCNJ8, KCNK1, KCNK5, KCNMA1, KCNMB4, KCNN3, KCNN4, KCNQ1OT1, KCNQ5, KCNV1, KCTD10, KCTD11, KCTD12,
KCTD15, KCTD18, KCTD2, KCTD20, KCTD21, KCTD6, KDELR1, KDELR2, KDM3B, KDM4B, KDM5B, KDM6A, KDR, KEAP1, KHDC4, KHNYN, KHSRP, KIAA0232, KIAA0319L, KIAA0753, KIAA1143, KIAA1549, KIAA1549L, KIAA1652, KIAA1671,
KIAA2013, KICS2, KIDINS220, KIF11, KIF15, KIF1A, KIF21B, KIF23, KIF5B, KIF9, KIFAP3, KIFBP, KIR2DS2, KIRREL1, KISS1R, KIZ, KLC1, KLF1, KLF15, KLF3, KLF6, KLF7, KLHDC10, KLHDC2, KLHL12,
KLHL13, KLHL14, KLHL18, KLHL2, KLHL20, KLHL22, KLHL24, KLHL27, KLHL29, KLHL41, KLHL42, KLHL5, KLHL7, KLK12, KLK15, KMT2A, KMT2B, KMT2C, KMT2D, KMT2E, KMT5A, KMT5B, KNSTRN, KNTC1, KPNA1,
KPNA3, KPNA6, KPNB1, KRAS, KRCC1, KRI1, KRIT1, KRR1, KRT10, KRT23, KRT8, KRT80, KRTCAP2, KSR1, KTN1, KXD1, KYAT3, KYNU, L1TD1, L33988, L3HYPDH, LACTB, LACTB2, LAMA1, LAMA2,
LAMA4, LAMA5, LAMB1, LAMB3, LAMC1, LAMP1, LAMP2, LAMTOR1, LAMTOR3, LAMTOR4, LAMTOR5, LANCL1, LANCL2, LAP3, LAPTM4A, LAPTM4B, LAPTM5, LARP1, LARP4, LARP4B, LARP7, LARS1, LATS2, LBH, LBR,
LCLAT1, LCMT2, LCP1, LCTL, LDAH, LDB1, LDLR, LDLRAD4, LDLRAD4-AS1, LDOC1, LEF1, LEFTY1, LEMD1, LEMD2, LEMD3, LENG8, LEO1, LEPR, LEPROT, LEPROTL1, LETMD1, LFNG, LGALS3BP, LGALS8, LGALSL,
LGMN, LHFPL2, LHX1, LHX2, LHX9, LIAT1, LIF, LILRB1, LIMA1, LIMCH1, LIMD1, LIMK1, LIMS1, LIMS3, LIMS3-LOC440895, LIN28A, LIN28B, LIN52, LIN7A, LIN7B, LIN7C, LINC-PINT, LINC00244, LINC00326, LINC00339,
LINC00467, LINC00473, LINC00494, LINC00540, LINC00572, LINC00597, LINC00622, LINC00662, LINC00667, LINC00674, LINC00700, LINC00841, LINC00938, LINC01550, LINC02076, LINC03124, LIPG, LITAF, LLPH, LMAN1, LMBR1, LMBR1L, LMCD1, LMF2, LMLN,
LMNB1, LMNB2, LMO2, LMO4, LMO7, LMOD1, LMTK1, LNPEP, LNPK, LOC100093631, LOC100127983, LOC100128079, LOC100128727, LOC100128822, LOC100129637, LOC100130744, LOC100131067, LOC100131262, LOC100132207, LOC100132741, LOC100132832, LOC100132884, LOC100133039, LOC100133583, LOC100133660,
LOC100190986, LOC100240734, LOC100271836, LOC100272216, LOC100286909, LOC100287911, LOC100288092, LOC100288104, LOC100288109, LOC100288675, LOC100288911, LOC100288985, LOC100289187, LOC100289251, LOC100289297, LOC100290070, LOC100291393, LOC100292909, LOC100505584, LOC100505656, LOC100505730, LOC100505880, LOC100505971, LOC100506002, LOC100506033,
LOC100506083, LOC100506098, LOC100506100, LOC100506266, LOC100506325, LOC100506365, LOC100506377, LOC100506392, LOC100506621, LOC100506668, LOC100506762, LOC100506834, LOC100506848, LOC100506880, LOC100506902, LOC100506995, LOC100507007, LOC100507009, LOC100507025, LOC100507062, LOC100507153, LOC100507246, LOC100507448, LOC100507560, LOC100507620,
LOC100507625, LOC100507773, LOC100508591, LOC100509359, LOC100509683, LOC100509911, LOC100509961, LOC100510175, LOC100510546, LOC100510581, LOC100652772, LOC100859930, LOC114224, LOC145757, LOC148413, LOC150568, LOC151760, LOC153684, LOC158402, LOC202025, LOC219690, LOC221272, LOC254057, LOC283070, LOC283357,
LOC283387, LOC283745, LOC284373, LOC284561, LOC284661, LOC284757, LOC284801, LOC285178, LOC285181, LOC285628, LOC286052, LOC286059, LOC338963, LOC339352, LOC340340, LOC348761, LOC374443, LOC389906, LOC399491, LOC400099, LOC401320, LOC401397, LOC441124, LOC441204, LOC441461,
LOC442075, LOC494150, LOC550643, LOC642846, LOC642852, LOC643085, LOC643201, LOC643837, LOC644090, LOC646509, LOC646701, LOC646870, LOC654342, LOC727820, LOC728114, LOC728613, LOC728730, LOC728743, LOC728769, LOC729020, LOC729291, LOC729570, LOC81691, LOC91548, LOC93622,
LOC96610, LONP2, LONRF2, LONRF3, LOX, LOXL1, LOXL2, LOXL3, LPAR5, LPCAT1, LPCAT4, LPL, LPXN, LRATD2, LRBA, LRCH2, LRCH3, LRFN4, LRIF1, LRIG1, LRIG2, LRP10, LRP11, LRP12, LRP5,
LRP6, LRP8, LRRC1, LRRC17, LRRC40, LRRC41, LRRC42, LRRC49, LRRC7, LRRC8A, LRRC8B, LRRC8C, LRRC8D, LRRC8E, LRRFIP1, LSAMP, LSM12, LSM14A, LSM14B, LST1, LTAP1, LTB4R, LTBP1, LTBP2, LTBP3,
LTBP4, LUC7L2, LURAP1L, LUZP1, LY6E, LY6G5B, LY96, LYPD6, LYPLAL1, LYRM9, LYSET, LYSMD3, LYZL4, LYZL6, LZIC, LZTS1, M31157, M6PR, MACC1, MACF1, MACO1, MACROD1, MACROD2, MACROH2A1, MAD2L1BP,
MADD, MAEA, MAEL, MAF, MAFF, MAGEA12, MAGEA3, MAGEA6, MAGEB2, MAGEC1, MAGED1, MAGED2, MAGEF1, MAGEL2, MAGI2, MAGIX, MAGOH, MAGT1, MAL2, MALAT1, MALSU1, MALT1, MAMDC4, MAML2, MAMLD1,
MAN1A1, MAN1A2, MAN1C1, MAN2A1, MANBA, MANEA, MANEAL, MAOA, MAP1B, MAP2, MAP2K3, MAP3K12, MAP3K14, MAP3K20, MAP3K3, MAP3K4, MAP3K5, MAP3K7CL, MAP3K8, MAP4K5, MAP7, MAP7D1, MAP9, MAPDA, MAPK1,
MAPK13, MAPK14, MAPK1IP1L, MAPK8, MAPK8IP3, MAPK9, MAPKAP1, MAPKAPK5-AS1, MAPRE1, MAPRE3, MAPT, MARCHF1, MARCHF4, MARCHF5, MARCHF6, MARCHF7, MARCHF8, MARCKS, MARCKSL1, MARF1, MARS1, MARS2, MARVELD3, MAST2, MAT2A,
MAT2B, MATR3, MAVS, MAX, MBD3, MBD4, MBD5, MBD6, MBIP, MBLAC2, MBNL1, MBNL2, MBNL3, MBOAT1, MBOAT7, MBTD1, MBTPS2, MC1R, MCAM, MCC, MCCC1, MCCC2, MCF2, MCFD2, MCL1,
MCM3AP, MCM4, MCM7, MCM8, MCOLN2, MCOLN3, MCTP2, MCTS1, MCUR1, MDFI, MDFIC, MDH1, MDH1B, MDH2, MDM2, MDM4, MDN1, ME1, ME3, MECOM, MED1, MED13L, MED16, MED17, MED20,
MED21, MED27, MED28, MED29, MED31, MED4, MED6, MED7, MEF2A, MEF2C, MEG3, MEGF10, MEGF11, MEGF8, MEIS1, MEIS2, MELTF, MEOX1, MERTK, MESD, MEST, MET, METAP1D, METAP2, METRNL,
METTL13, METTL16, METTL17, METTL18, METTL21A, METTL22, METTL23, METTL25, METTL26, METTL2A, METTL3, METTL9, MEX3A, MEX3D, MFAP1, MFAP3, MFF, MFN1, MFN2, MFSD1, MFSD11, MFSD12, MFSD2A, MFSD2B, MFSD8,
MGA, MGAT1, MGAT2, MGAT4B, MGC12916, MGC24103, MGC2752, MGC2889, MGC70870, MGLL, MGP, MGST1, MGST3, MIA, MIA3, MIB1, MICA, MICAL2, MICAL3, MICALL1, MICALL2, MICB, MICOS13, MICU1, MICU2,
MID1, MID1IP1, MID2, MIEF1, MIEF2, MIEN1, MIER2, MIF4GD, MIGA1, MIIP, MIMS2, MINK1, MIPEP, MIPEPP3, MIR100HG, MIR155HG, MIR17HG, MIR21, MIR22HG, MIR23AHG, MIR30C2, MIR503, MIR503HG, MIR770, MIR9-1HG,
MIS12, MIS18BP1, MKI67, MKKS, MKLN1, MKRN1, MKRN2, MKX, MLEC, MLF1, MLH1, MLH3, MLKL, MLLT11, MLLT3, MLLT6, MLPH, MLYCD, MMAB, MMP14, MMP15, MMP16, MMP19, MMP2, MMP7,
MMS19, MMUT, MN1, MNAT1, MNS1, MNT, MNX1-AS1, MOAP1, MOB1A, MOB1B, MOB3A, MOB3B, MOB4, MOCS2, MOGS, MON1B, MORC2, MORC4, MORN2, MOSMO, MOSPD3, MPC1, MPC2, MPDZ, MPG,
MPHOSPH8, MPLKIP, MPP7, MPPED2, MPRIP, MPV17, MPZL1, MPZL2, MR1, MRAS, MRE11, MRFAP1L1, MRM3, MROH1, MRPL13, MRPL15, MRPL16, MRPL18, MRPL19, MRPL23, MRPL24, MRPL28, MRPL30, MRPL35, MRPL39,
MRPL4, MRPL41, MRPL42, MRPL43, MRPL44, MRPL47, MRPL50, MRPL58, MRPL9, MRPS10, MRPS15, MRPS16, MRPS18B, MRPS22, MRPS26, MRPS28, MRPS30, MRPS33, MRPS35, MRPS6, MRRF, MRTFB, MRTO4, MSANTD3, MSANTD4,
MSC, MSH2, MSH3, MSH6, MSI2, MSL1, MSLN, MSMO1, MSN, MSRA, MSRB2, MST1L, MSTO1, MSTO2P, MSX1, MSX2, MT1E, MT1F, MT1G, MT1H, MT1HL1, MT1X, MT2A, MTA3, MTARC2,
MTBP, MTCH2, MTCL2, MTDH, MTERF1, MTERF2, MTERF4, MTF1, MTF2, MTFMT, MTHFD1L, MTHFD2, MTHFR, MTHFSD, MTIF2, MTIF3, MTMR1, MTMR10, MTMR12, MTMR14, MTMR3, MTMR8, MTMR9, MTNAP1, MTO1,
MTPAP, MTR, MTREX, MTRFR, MTUS1, MUL1, MUM1, MUS81, MVB12A, MVP, MX2, MXD4, MXRA5, MXRA7, MYADM, MYBL1, MYBPH, MYC, MYCBP, MYCBP2, MYCNOS, MYD88, MYH10, MYH9, MYL12B,
MYL6B, MYLIP, MYLK, MYO19, MYO1B, MYO1C, MYO3A, MYO5B, MYO5C, MYO6, MYO9A, MYOCD, MYOF, MYORG, MYT1, MZT2B, N20927, N23258, N24703, N29877, N39314, N40551, N4BP2, N4BP2L1, N4BP2L2,
N50714, N54783, N63876, N72610, N74924, N78412, N79601, N90870, N95440, NAA11, NAA25, NAA30, NAA35, NAA38, NAA40, NAA50, NAB1, NAB2, NABP1, NACA, NACC1, NAE1, NAGPA, NAMPT, NANOS1,
NAP1L1, NAP1L2, NAP1L3, NAP1L5, NAPA, NAPEPLD, NAPG, NARS1, NASP, NAT1, NAT10, NAT9, NAV1, NAV2, NAXD, NBAS, NBEA, NBL1, NBN, NBPF10, NBPF8, NBR1, NCALD, NCAM1, NCBP2,
NCBP2AS2, NCBP3, NCEH1, NCF2, NCK1, NCKAP1, NCLN, NCOA1, NCOA2, NCOA3, NCOA4, NCOA7, NCOR1, NCOR2, NCR1, NCR2, NCR3, NCS1, NDC1, NDC80, NDE1, NDFIP1, NDFIP2, NDN, NDRG3,
NDST1, NDUFA11, NDUFA2, NDUFA5, NDUFA8, NDUFAF4, NDUFAF6, NDUFB1, NDUFB10, NDUFB11, NDUFB2, NDUFB5, NDUFC1, NDUFS1, NDUFS2, NDUFS6, NDUFS8, NDUFV2, NEAT1, NEBL, NECAP2, NECTIN2, NEDD1, NEDD4L, NEDD8,
NEDD9, NEFH, NEFL, NEGR1, NEK2, NEK3, NEK4, NEK6, NEK7, NEK9, NELFE, NELL2, NEMP1, NEO1, NET1, NETO2, NEURL1B, NEURL4, NF1, NF2, NFATC1, NFATC2IP, NFATC3, NFE2L1, NFE2L2,
NFE2L3, NFIA, NFIB, NFIC, NFKBIB, NFRKB, NFU1, NFYA, NFYB, NFYC, NGDN, NGEF, NGRN, NHLRC3, NHS, NIBAN2, NICN1, NID1, NID2, NIM1K, NIPA1, NIPAL3, NIPBL, NIPSNAP2, NIT1,
NKAP, NKAPD1, NKIRAS1, NKTR, NKX3-1, NLE1, NLK, NLN, NLRP1, NMD3, NME3, NME7, NMI, NMNAT1, NMNAT2, NMRK1, NMU, NNMT, NNT, NOA1, NOAZFP, NOD1, NOD2, NOL11, NOL12,
NOL4L, NOL6, NOL8, NOMO3, NONO, NOP53, NOP56, NOP58, NORAD, NOSIP, NOTCH2, NOTCH2NLA, NOVA1, NOX4, NPAS2, NPC1, NPEPPS, NPFF, NPHP4, NPIPA1, NPIPB15, NPIPB3, NPIPB5, NPLOC4, NPM1,
NPNT, NPR2, NPR3, NPTN, NPTXR, NPY, NQO1, NR1H3, NR1I3, NR2C1, NR2C2AP, NR2E1, NR2F1, NR2F1-AS1, NR2F2, NR3C1, NR3C2, NR5A2, NRAS, NRCAM, NRDE2, NREP, NRG1, NRIP1, NRK,
NRP1, NRP2, NRROS, NSD2, NSF, NSFL1C, NSMAF, NSMCE1, NSMCE3, NSUN5, NSUN5P1, NT5C2, NT5C3A, NT5DC1, NT5DC2, NT5E, NTAQ1, NTHL1, NTM, NTN1, NTNG1, NTRK2, NTRK3, NUAK1, NUAK2,
NUCB1, NUCB2, NUCKS1, NUCLEOLIN, NUDCD2, NUDCD3, NUDT12, NUDT14, NUDT16, NUDT21, NUDT22, NUDT4, NUDT4B, NUDT5, NUDT6, NUDT7, NUDT9, NUFIP2, NUMA1, NUMB, NUP133, NUP188, NUP210, NUP37, NUP58,
NUP62, NUP98, NUPR1, NUS1, NUSAP1, NUTM2A-AS1, NXPH4, OAS1, OAS2, OAS3, OASL, OAT, OAZ1, OAZ2, OBSL1, OCIAD2, ODAD2, ODC1, ODF2, OFCC1, OFD1, OGDH, OGDHL, OGFOD1, OGT,
OIP5-AS1, OLA1, OLFM1, OLFM2, OLFM4, OLFML2B, OLFML3, OLMALINC, ONECUT2, OPA1, OPN1SW, OPRK1, OR7E104P, OR8D2, OR8G1, ORAI1, ORAI3, ORC2, ORC4, ORMDL1, OS9, OSBP, OSBPL10, OSBPL1A, OSBPL2,
OSBPL8, OSBPL9, OSCP1, OSGEPL1, OSMR, OSTM1, OTOGL, OTUB1, OTUD3, OTUD4, OTUD5, OTX1, OTX2, OVOL2, OXA1L, OXLD1, OXNAD1, OXR1, OXSM, P2RX5, P3H1, P3H2, P3H3, P3H4, P4HA1,
P4HA2, P4HA3, P4HB, PAAF1, PABIR2, PABIR3, PABPC1, PABPC3, PACC1, PACRG, PAFAH1B1, PAFAH1B2, PAFAH2, PAG1, PAIP1, PAIP2, PAIP2B, PAK1, PAK2, PALLD, PALM2AKAP2, PALMD, PALS1, PAM, PAN2,
PANK1, PANK2, PANX1, PAPLN, PAPOLA, PAPOLG, PAPPA, PAQR3, PAQR7, PARD3, PARD3B, PARK7, PARN, PARP11, PARP14, PARP8, PARP9, PARPBP, PARVA, PARVB, PASK, PATJ, PAX2, PAX3, PAX9

Gene list: pcgf2 17452456 medulloblastoma lof human gpl570 gds2724
Study: GDS2724
